# TCF3 KO MOUSE GSE19923 CREEDSID GENE 2167

Organism: Mus musculus
Source: Enrichr library TF Perturbations Followed by Expression
Set type: genes differentially expressed after knockdown, knockout, mutation or overexpression of the named gene
Resource: http://www.ncbi.nlm.nih.gov/geo/

Up-regulated or higher (287):
Ccr9, Adnp, Akap13, Akap8, Ankhd1, Ankrd50, Anp32e, Ap3s1, Arf3, Arf4, Arhgap15, Arhgdib, Arid1a, Arid2, Atf7ip, Atp13a3, Atrx, Atxn2l, Avl9, Baz2a, Bclaf1, Bhlhb9, Bptf, Btaf1, Bzw1,
Calr, Camk4, Ccnl1, Ccnt2, Cct4, Cd2, Cd2ap, Cd53, Cd96, Cdc42, Cep97, Chmp1b, Clk1, Cmpk1, Cnot1, Cnot6, Cox6c, Cpsf6, Crebbp, Csde1, Ctcf, Ctnnb1, Ctse, Ctsl, Cyb5a,
Cyb5d1, Cyld, Dazap2, Ddx42, Ddx5, Dennd4c, Dhx36, Dhx9, Dnajb9, Dock10, Dock11, Dpp4, Dpp8, Eif3a, Eif3e, Eif4a1, Eif4a2, Eif5, Ep300, Epc2, Erbin, Ero1b, Esyt2, Exoc6, Fxr1,
Fyb1, Gatad2b, Gdpd3, Ggnbp2, Glcci1, Gls, Gmfb, Gnai3, Gng10, Gpbp1, Gpbp1l1, Gsk3b, Hmgn5, Hnrnpa2b1, Hnrnpc, Hnrnpd, Hnrnpl, Hnrnpu, Hsp90aa1, Hspa8, Il6st, Itm2a, Jak1, Kdm3a, Kdm5a,
Kdm5b, Kdm6a, Khdrbs1, Kif21b, Klhl24, Kpna4, Lnpep, Lyst, Macf1, Mapre1, Marcks, Matr3, Pcm1, Med1, Mga, Mgst2, Mia2, Mid1, Msl2, mt-Co2, Mtf2, Myb, Mysm1, Naca, Nav2,
Ndufc2, Nedd4, Nipbl, Nktr, Npm1, Nr2c2, Nup153, Nup98, Nxf1, Ogt, Osbpl8, Paip1, Paip2, Pan3, Papola, Papolg, Pbrm1, Pcf11, Pcmtd2, Pdcd4, Pds5a, Pecam1, Pfn1, Phf14, Pik3ca,
Pnrc2, Ppid, Ppp2r5a, Ppp3cb, Prpf40a, Prpf4b, Prrc2c, Ptprc, Pum1, Pum2, Qrich1, Rab2a, Rabgap1, Ranbp2, Rap1a, Rasa1, Rb1, Rbm25, Rbm26, Rbm39, Rbmx, Rbmxl1, Rfx7, Rlf, Rmnd5a,
Rn7sk, Rnf38, Rny3, Rock1, Rpl10a, Rpl12, Rpl17, Rpl31, Rpl39, Rpl4, Rpl5, Rpl7, Rps15a, Rps20, Rps29, Rps4x, Rps6, Rps9, Rtf1, Sbno1, Scaf8, Scarb2, Septin7, Serinc1, Serp1,
Setd2, Setx, Sf3b1, Sh2d1a, Sh3bgrl3, Skp1, Slc15a2, Smap2, Smc3, Smc4, Smc6, Snora16a, SNORA2C, SNORA3A, Snord14d, Snord14e, Snord22, Snord32a, Snord33, Snord47, Snord49b, Snord55, Snord57, Snord61, Snord73b,
Snord82, Snrnp70, Snrpe, Socs4, Son, Sp100, Spopl, Sptbn1, Srrm2, Srsf6, Srsf7, Ssb, Stag2, Stk17b, Suco, Suz12, Syncrip, Taf1b, Taok1, Tasor, Tax1bp1, Tcf12, Tent2, Tespa1, Themis,
Tia1, Tlk2, Tm9sf3, Tmem123, Tmsb10, Top2b, Tox, Tpr, Trat1, Trim59, Trpm7, Tube1, Tug1, Tut7, Txnip, Ube2d1, Ube2d3, Ube2h, Usp9x, Vim, Wapl, Wdr26, Xist, Xpo1, Yme1l1,
Ythdc1, Ythdf3, Ywhae, Zc3h13, Zfc3h1, Zfp62, Zfp638, Zfr, Zmym2, ZNF292, Znrf1, Zyg11b

Down-regulated or lower (244):
Ifngr1, Rorc, Rag1, Slc6a19, Jpt1, Thy1, Wdr1, Sub1, Ctbp1, Tle5, H3c3, Eif3h, H2bc3, Map4k2, Ankrd6, Hdgf, Dock2, Pcbp1, Bcl11b, Acp5, Jund, H2ac7, Emc3, Lat, Stx6,
Spint2, Snrpa, Mki67, Nfatc3, Ddx3y, Myl12b, Rbm8a, Edf1, Sqstm1, Scarna17, Smoc1, Ldlrad3, Tspan13, Ppdpf, Cd3e, Plxnd1, Dapk1, H13, Mrps23, Rplp0, Atp5pf, Eef2, Lrrc8c, Dhrs3, Ccna2,
Cap1, Slc49a4, Itga4, Smarcd2, H2az2, Gpx4, Ccnd3, Tecpr1, Carmil2, Trpc4ap, Mier1, Rps26, Ldlrad4, Dnajc15, Ccm2, Pcbp2, Clic1, Fbxl14, Prep, Bub1b, Rrm2, Ptp4a3, Nr3c1, Cd8a, Snord104,
Cxcr4, Ly6d, Rasgrp1, Babam1, Rpl13a, Calm2, Gimap6, Tcf3, Cd8b1, Atp5f1b, Cacna1e, Gnai2, Cdca4, Cldn4, Atp5f1d, Ly6e, Ppp1ca, Calm3, CMAHP, Plekhb2, Ptprcap, Ranbp1, Tdrd5, Cnn3, Cyba,
Gramd2b, Plxdc1, Hdac7, Dntt, Ptma, Ndrg3, H3c11, Spop, Acaa2, Endou, Rnasek, Prex1, Uba1, Cdca7, Actb, Xrcc6, Laptm5, Utp25, Srsf2, Leprotl1, Soat1, Tpt1, Cd3d, H3c10, Mbnl1,
Atp5f1a, Tcf7, Hnrnpa0, Lgals9, Atp5f1c, Snora61, Pigq, Cfl1, Lbr, Lig4, Tuba1b, Rnf167, Rhoa, Tuba1a, Sin3b, Tmem50a, Btg2, Rcc2, Cd5, Satb1, Mef2a, Selenof, Tmem229b, H4c9, Mxd4,
Rab6b, Mdh2, Btg1, Desi1, RNA28S5, Septin11, Actg1, Ilk, Pcnp, Rnf187, Csrnp1, Rmrp, Mprip, Ywhah, Serinc3, Arpc5, H2bc14, Fam78a, Lck, H2bc9, Csrp1, Tsc22d4, Nono, Bmf, Colq,
Aldoa, Nabp1, Plk1, Aqp11, Rac2, Rgs10, Lpar6, Psap, Asf1b, Coro1a, Epsti1, Smdt1, Eef1a1, Retreg3, Park7, Cd3g, Nfkbia, Cd52, Ldha, Ubl5, Lmo4, Nap1l4, Psmb7, Ppp1cc, Selplg,
Atp10a, Slc16a5, Hmgb2, H4c4, Gbp4, Saraf, H4c3, Ppp6r1, Abcg1, Fxyd5, Nsa2, Ldhb, Ctsd, Cdv3, Serinc5, H1f1, Coro1b, Csnk2b, Anxa5, Kcnn4, Agfg2, Edem1, Agtrap, Arhgap45, Lman2l,
Arl6ip1, Cct2, Dnai4, Gnb1, H4c6, Ywhaz, Atxn10, Anxa2, Abcc5, Rtn3, Rnf169, Chtf8, Ets2, Trav12-2, Lamp1, Hnrnpf, H2bc7, Xbp1, H4c1

Study: GSE19923
